# LY-2979165

Organism: Homo sapiens
Source: Enrichr library LINCS L1000 Chem Pert Consensus Sigs
Set type: genes differentially expressed after treatment with a drug or compound
Resource: https://maayanlab.cloud/sigcom-lincs/#/Download

Up-regulated or higher (248):
SMPDL3A, PLOD2, EGFL6, TMCC1, MMP1, STX3, ALDH3A2, PELI1, CIAPIN1, KLK11, AKAP1, GAS1, NEDD9, KLK10, STK17A, KLF11, LIMCH1, GPC4, FSTL1, PPP2R3A, GRIA2, SEL1L3, F3, EDN1, HERPUD1,
P3H2, SELENOP, METRN, AMOTL2, SLC19A2, AEBP1, MBOAT7, LAMA3, PLLP, SORBS1, ARMCX2, EFNA1, ILK, OXCT1, SEZ6L2, MGP, PFKFB3, ST3GAL6, TAGLN, PPIF, SLC16A4, BEX1, WFDC2, COTL1, ARHGEF10,
BAMBI, ADGRL2, CFI, MAOB, SPRY4, STAT6, L1CAM, HPGD, PDGFC, BBOX1, SERPINA3, TMT1A, HOPX, DPYSL3, TMSB15A, FAM114A1, C2CD5, PLAAT4, DDAH1, HSPA6, CLU, VPREB3, CD55, OSBPL10, PTPRM,
EIF1AY, ARG2, CCNB2, SLC6A8, FJX1, TPSB2, HMGN3, CHRDL1, GDF3, ADM, MMP10, MMP11, GCH1, TLR4, SPARC, ZBTB20, SETBP1, ATF3, TACC2, MTCL1, SERPINE2, RARRES2, GPC3, THBS2, DKK1,
ALDH1A2, LOXL2, TOX, TSPAN8, CHST15, NETO2, RHOB, ARAP3, SIK1, PLEKHA5, DDX10, CARMIL1, CDH2, FOXJ3, ECHDC3, TPST1, CEBPZ, NAV2, PPP1R3C, FOLR1, EZR, PSMB10, GSTO1, NPTX2, USP14,
LPCAT1, SELL, TBL1X, CCN2, FABP7, INPP5F, TUBB6, UPP1, DNAJB2, SPON1, WDR45, GEM, CA9, ANXA3, HEY1, LGALS3BP, IGSF3, PNMA2, SHCBP1, LOX, TPSAB1, DNAJB6, CD52, SERPINA1, SLC15A2,
MEIS2, TACSTD2, FILIP1L, TIMP4, PCSK1, WFDC1, SAMD4A, TIMM9, CRYAB, GPRC5B, PLEKHM1, MSLN, SCG5, SLC47A1, ACAA2, GSTP1, CD200, CXCL14, SPOCK1, CCL20, MUC5AC, MGAM, STC2, NPR3, IPO13,
AKAP8, MYL9, RBP4, GNAS, PTPRK, GSTA1, AKR1C2, DLK1, CYP4B1, RBM6, TEX10, RBBP8, CTSE, ATP6V1D, LTB, ZNF83, INAVA, TIMP3, COL10A1, STXBP1, IMPA2, MATN2, SOX9, DRAM1, GAL,
FBN2, POLR3D, ASPN, RIPOR2, PHKA1, SPINK1, ORC6, TTC28, BCAT1, CEBPD, PELI2, SNX7, BICD2, AKR1C1, DDIT3, MAMLD1, NANOG, KCNE4, KRT23, PLAC8, CSRP2, TJP2, P3H4, MIA, NDN,
FERMT2, SERPINE1, L1TD1, ADIRF, ZNF395, KCNJ15, NUDT11, ZNF468, PROM1, PDZD2, HSPB8, RPS4Y1, VAMP8, LAMC2, HSPA1A, RXYLT1, FSTL3, ABLIM1, STK10, PSMB9, TSPAN13, HOMER2, HELLS

Down-regulated or lower (240):
ADAM10 ADAMDEC1 ADAMTS5 ADGRL4 AGR2 ALAS2 ALDH1A1 ALDH7A1 ANO10 ARL6IP5 ARMC1 ARPC1A ASNS ATP6V1C1 AURKB BAG2 BCAP29 BID BIK BMP4 CA2 CAST CBX6 CCDC92 CCL13
CCL18 CCL8 CCNA1 CCNB1 CCP110 CD177 CD36 CD46 CD9 CDKN1C CEBPB CFH CHN2 CHST2 CITED2 CLC CLCA4 CLDN8 CLN5 COG5 COL1A1 COL4A5 COL6A3 COMT CPD
CRABP1 CRIP2 CRK CSGALNACT1 CTSB CYBRD1 DAAM2 DAZAP2 DEFA5 DLD DNM1L EAPP EBAG9 EFHD1 EHD4 EIF2S3 ELL2 ELP5 EMC2 EPHX1 ERMP1 ESD F13A1 FABP5 FAM117A
FAM171A1 FAM3C FBXO7 FGF13 FGFR4 FGL2 FKBP5 FRMD4B FZD7 GADD45A GALNT10 GALNT7 GATM GDE1 GLTP GLUD2 GLUL GNA15 GPR183 GPR37 GRB7 GREM1 GSN GSR HACD3
HBD HES1 HIRA HLA-DQA1 HMGB2 HOXA1 HP HPRT1 HSD11B1 HSPA2 ID1 ID3 IDE IFNGR1 IGFBP4 ITGB3 JAG1 JPT2 KCNJ2 KCTD12 KIF5C KLF9 KYNU LEF1 LMNA
LY6D MAP1A MAPKAPK5 MGAT4A MICAL2 MMP12 MMP19 MRPS30 MS4A12 MT1E MT1G MT1H MTERF3 MYB MYO5C MYRIP NAAA NAT1 NCAM1 NELL2 NFATC3 NID2 NMD3 NR3C1 NRGN
NRP1 NUCB2 NUSAP1 OLFML2A PAFAH1B1 PBX3 PCDH9 PCSK6 PEX11A PEX2 PFKL PI3 PIP PKIA PKP4 PLAT PLAU PLIN3 PLPP3 POLR1C POLR2J POLR2J2 PPARG PPIC PPP3CA
PRKAR2B PSMD10 PSMF1 PSTPIP2 PYCR1 RALB RALGDS RARRES1 RASA4 RBKS RELN RGS10 RIMS3 RNASE3 RNF19A RRS1 RUNX3 S100P SCGB1D2 SCGB2A2 SDC2 SELENBP1 SEMA3C SERHL2 SERPINI1
SESN1 SLAMF1 SLC12A2 SLC26A2 SLC2A4RG SLC38A1 SLC39A8 SLC48A1 SNAI2 SNCA SORBS2 SRSF1 STAB1 STC1 STEAP3 SUCLG2 SYT1 TBC1D31 TBC1D4 TCFL5 TGFB1 TGM2 THBD TMEM14A TNFAIP2
TOX3 TRAPPC6A TSC22D1 TSPAN4 TWF1 TXN UGDH UGT2B17 WT1 XK YIPF5 ZG16 ZIC1 ZKSCAN1 ZNF277
